BRD-K66413698
Homo sapiens, Harmonizome dataset LINCS L1000 CMAP Chemical Perturbation Consensus Signatures

Set type: small molecule perturbation
Association: gene-small molecule associations by differential expression of gene following small molecule perturbation
Measurement: gene expression by L1000 assay

Increased expression (204):
RPIA, BIRC5, UTP14A, GPD1, ARPC5L, DEFA4, ALAS2, ABHD14A, SRSF6, DGCR5, BPI, CAMP, RAB35, S100A12, ING3, CEACAM8, GTPBP8, ASIP, LZTFL1, PLBD1, PLA2G2E, PCDHB13, RGS6, GPRC5D, ADGRG3,
ATF5, HPD, SUB1, CD2BP2, TSSC4, MTPAP, HBD, CDK10, SGF29, UTP20, LSM14A, AHSP, TOE1, RHOB, SLC66A2, TAOK2, NUP88, PCDHB11, MCUR1, EXOC3, TTC27, TMEM106C, NEURL1, NR1I2, URB2,
MSRA, KIAA0319L, NIP7, TMEM183A, GPR50, FPGS, BTBD1, DNTTIP2, MLX, GTSE1, COPS3, ZMYM1, QTRT1, PUS7L, COA7, BMX, HMCES, KIFC1, PGLYRP1, SURF1, MRPL52, SLC12A4, TIMM22, HOXA7, INTS15,
SCN1B, EMC9, PDE1A, NHLH1, DPY19L1P1, KIF15, EXOSC9, XPA, RDH14, SPRING1, GPATCH1, MAP6D1, C12orf43, SRPRB, ATP2B3, FZD8, MMP9, SLC4A1, PTGDS, RAB6B, NEUROD6, EIF4A1, KCNJ9, GCFC2, BRD9,
ATG4B, AMPH, CCT7, IRF2BP1, DMTN, PRG2, GABRD, DDIT3, HCCS, NELFB, TBC1D30, PRMT7, CHRNB2, BUD23, SYT1, ERAL1, RETN, MTMR10, CCDC59, SLC27A2, MCTP1, TNMD, SLC7A2, COPS7B, MS4A3,
KIF5A, KLHDC4, BAG5, DNAJC7, MED27, SNCA, HOXA5, TUSC2, HBQ1, RAB26, CRYBB3, ABCA2, DPM2, OLA1, CERK, WSCD1, RNASEH2B, GRIN1, PARL, PUF60, KCNQ3, SMARCD1, SAP30BP, AAK1, NCAPH,
TOR3A, CLASRP, DUSP13B, MCMBP, ICOSLG, POLR3C, MRPL4, EPB42, SH3GL2, ETV1, INPP5J, C1orf216, POLR2H, WTAP, C1orf54, SLC1A7, GDPD5, SULT1A1, SNX6, ZNF91, FBXO5, RNF138, GRWD1, STX8, LINC01587,
CIDEC, CPPED1, STUB1, AAGAB, SLC25A38, PRKAR1B, SLC25A30, METTL13, SDHAF1, CDCA8, H2AC18, MASP2, AURKB, SCNN1D, CD247, CLN8, HCRT, PRL, NEUROD2, SNCAIP, H2AX, AKIRIN1, CC2D2B, MYO19, DSN1,
CENPO, PPP3CB, PSMD9, SF3A3

Decreased expression (185):
IFI16, ABCG1, EMC2, SPG11, TPP2, PDZRN3, CDK2, CLIC4, FHOD3, ATXN1, RAP1A, SLC1A1, ANKS1B, HLA-DPA1, GTF2A2, IDH1, ADCY7, ATRN, SRP14, HSD17B4, SKIC3, NPR2, ERBB3, ATP10D, RGS20,
SPG21, PSMB8, PTPN13, WASHC5, ADNP, B2M, HLA-DRB1, UBXN4, PNOC, HLA-DRA, TMED10, ROR1, METTL25B, PGAP4, WDR91, NBR1, ITPR2, SLC35E2B, FN1, IGSF3, SRPX, SERTAD2, BMPR2, BCL9, SNAP23,
DKK3, RRAS2, ERBIN, LAMA4, P2RY10, DEPTOR, CSPG4, LPXN, VPS13B, AHNAK, HLA-DMA, PCYOX1L, STK4, RSF1, DSG2, RHOA, DGKA, XPC, IK, GLI3, MFSD6, TJP1, INHBA, SLC16A10, MAB21L4,
THBS2, IL2RG, CELSR1, N4BP1, DOCK10, EXOC6B, TKTL1, SERINC5, CHMP5, IKZF3, TEAD3, SOS1, SQLE, ELOVL5, CDKN2A, MOXD1, BAHD1, SMC3, PATJ, UBASH3A, RNF111, ATP6V1C1, SLC9A7, ADAMTS3, LAMB4,
SMC1A, PIAS3, PGK1, DLX4, TCF12, DCTD, LDB1, PGM1, WNK1, REC8, POPDC3, CRYBG2, NLRP2, CTLA4, SLC38A2, PLCL1, MCCC2, ADAR, PRDX3, LSP1, KTN1, SKAP1, TMEM40, ARHGAP29, ZNF814,
PDCD4, SNX16, FNDC3A, TRIM22, ANKRA2, RPRD1A, SEC14L1, CALCOCO2, ZNF227, RPGR, SNX19, MELK, FA2H, COLEC12, DSTN, FMOD, YWHAQ, GABRR1, ENAH, CLEC2D, VAMP7, PTPRG, GLRX, UBE2A, APOBEC3G,
FBXL7, RGP1, NEK9, PXMP4, SNAI2, SMARCA5, SAMD9, RAB5B, KLK8, ADGRG1, ZHX3, SH3GLB1, TPP1, HBE1, ABCA1, HS3ST3A1, TMEM230, NPY2R, POLR2K, SGMS1, CSTB, EIF3E, FAM120A, MACROH2A1, KIF26B,
RPA1, CNIH3, ATF7IP, RGS10, PTBP3, RALB, LRBA, DUSP11, MYO10, TADA2A
